CRCGN014_HEPG2_3H:I16
Homo sapiens, Harmonizome dataset Carcinogenome Chemical Perturbation Carcinogenicity Signatures

n-(9h-fluoren-2-yl)-2,2,2-trifluoroacetamide 20.2 um perturbation at 3 h in HEPG2 (Carcinogenome)

Set type: small molecule perturbation
Association: gene-small molecule perturbation associations by differential expression of gene following small molecule perturbation
Measurement: gene expression by L1000 assay

Increased expression (37):
INPP4B, MLLT11, STK10, JADE2, CLPX, GNAI1, CCNF, CGRRF1, ADGRE5, ANO1, FOSL1, C2CD2, CXCL2, STIMATE, HERC6, DRAP1, ABCC5, BACE2, ADRB2, DDX10, RPS6KA1, NOSIP, CBR3, HYOU1, CCDC86,
SBNO1, CYCS, EVL, FLT3, NECTIN2, SHB, CHMP6, HLA-DRA, PRPF38B, BANP, ANAPC10, NUDT9

Decreased expression (60):
- CCNB2 (cyclin B2)
- PCNA (proliferating cell nuclear antigen)
- DNM1L (dynamin 1L)
- OXA1L (OXA1L mitochondrial inner membrane insertase)
- TM9SF3 (transmembrane 9 superfamily member 3)
- PUF60 (poly(U) binding splicing factor 60)
- NLRP2B (NLR family pyrin domain containing 2B)
- ST6GALNAC2 (ST6 N-acetylgalactosaminide alpha-2,6-sialyltransferase 2)
- EDN1 (endothelin 1)
- MRPS2 (mitochondrial ribosomal protein S2)
- CTSD (cathepsin D)
- CASP7 (caspase 7)
- RAI14 (retinoic acid induced 14)
- PKIG (cAMP-dependent protein kinase inhibitor gamma)
- IARS2 (isoleucyl-tRNA synthetase 2, mitochondrial)
- SLC5A6 (solute carrier family 5 member 6)
- KCNIP2 (potassium voltage-gated channel interacting protein 2)
- MTA1 (metastasis associated 1)
- CHMP4B (charged multivesicular body protein 4B)
- ELAC2 (elaC ribonuclease Z 2)
- CHI3L1 (chitinase 3 like 1)
- ZMIZ1 (zinc finger MIZ-type containing 1)
- VAT1 (vesicle amine transport 1)
- NEK11 (NIMA related kinase 11)
- FUT1 (fucosyltransferase 1 (H blood group))
- SLC7A5 (solute carrier family 7 member 5)
- NCF4 (neutrophil cytosolic factor 4)
- TCEAL4 (transcription elongation factor A like 4)
- PSRC1 (proline and serine rich coiled-coil 1)
- GNGT2 (G protein subunit gamma transducin 2)
- ITGB1BP1 (integrin subunit beta 1 binding protein 1)
- HSF1 (heat shock transcription factor 1)
- ATP6V0A1 (ATPase H+ transporting V0 subunit a1)
- TNFRSF17 (TNF receptor superfamily member 17)
- FNTA (farnesyltransferase, CAAX box, subunit alpha)
- IL21R (interleukin 21 receptor)
- BEST2 (bestrophin 2)
- NTF3 (neurotrophin 3)
- GNAT2 (G protein subunit alpha transducin 2)
- PTPRN2 (protein tyrosine phosphatase receptor type N2)
- PTPN7 (protein tyrosine phosphatase non-receptor type 7)
- KCNN3 (potassium calcium-activated channel subfamily N member 3)
- ZBED2 (zinc finger BED-type containing 2)
- CSF2RB (colony stimulating factor 2 receptor subunit beta)
- BNC1 (basonuclin zinc finger protein 1)
- SNX11 (sorting nexin 11)
- PLA2G4A (phospholipase A2 group IVA)
- RASSF9 (Ras association domain family member 9)
- CD1C (CD1c molecule)
- LMO3 (LIM domain only 3)
- WNT6 (Wnt family member 6)
- LPAR3 (lysophosphatidic acid receptor 3)
- GRAPL (GRB2 related adaptor protein like)
- GREM2 (gremlin 2, DAN family BMP antagonist)
- KLK5 (kallikrein related peptidase 5)
- OR5I1 (olfactory receptor family 5 subfamily I member 1)
- MMP2 (matrix metallopeptidase 2)
- BICD1 (BICD cargo adaptor 1)
- HPCA (hippocalcin)
- KLF13 (KLF transcription factor 13)
